Gene set: CRCGN015_MCF10A.WT.HP_24H:H17
Species: Homo sapiens
Database: Harmonizome dataset Carcinogenome Chemical Perturbation Carcinogenicity Signatures
Description: 2-(chloromethyl)pyridine.hcl 33.15 um perturbation at 24 h in MCF10A.WT.HP (Carcinogenome)
Set type: small molecule perturbation
Association: gene-small molecule perturbation associations by differential expression of gene following small molecule perturbation
Measurement: gene expression by L1000 assay

Increased expression (25):
AXIN1 KLHL21 EPHB2 FCHO1 CTNNAL1 MNAT1 GNA15 PKN1 MALT1 WIF1 FGGY MAP2K5 GATB CLNS1A GAB2 TRIM68 BLMH RPL35 SLC75A1 ZNF322 HSD17B11 XRCC5 RBMX SETD3 RPL6

Decreased expression (23):
ITGAE, YME1L1, HMG20B, MRPS16, CCNB1, P2RX5, XPNPEP1, NGRN, G3BP1, SEC24C, TIE1, PMM2, BASP1, UBE2G1, TRIB3, SLC16A6, PVRIG, PHACTR1, AVPI1, PTPRK, SLC45A2, TXNDC15, GNLY
